# Parp2 KO mouse GSE54864 sample 1474

Organism: Mus musculus
Source: Enrichr library Gene Perturbations from GEO
Set type: genes differentially expressed after knockdown, knockout, mutation or overexpression of the named gene
Resource: http://www.ncbi.nlm.nih.gov/geo/

Up-regulated or higher (115):
- 1700008P02Rik (RIKEN cDNA 1700008P02 gene)
- 1700056E22Rik (RIKEN cDNA 1700056E22 gene)
- 2310022A10Rik (RIKEN cDNA 2310022A10 gene)
- A130010J15Rik (RIKEN cDNA A130010J15 gene)
- A630089N07Rik (RIKEN cDNA A630089N07 gene)
- AA388235 (expressed sequence AA388235)
- Amigo3 (adhesion molecule with Ig like domain 3)
- Arl2 (ADP-ribosylation factor-like 2)
- Atad3aos (ATPase family, AAA domain containing 3A, opposite strand)
- Atg13 (autophagy related 13)
- Bag3 (BCL2-associated athanogene 3)
- Bcl2l1 (BCL2-like 1)
- Bivm (basic, immunoglobulin-like variable motif containing)
- Bod1 (biorientation of chromosomes in cell division 1)
- Ccnb1ip1 (cyclin B1 interacting protein 1)
- Ccng1 (cyclin G1)
- Cdk20 (cyclin dependent kinase 20)
- Cdkn1a (cyclin dependent kinase inhibitor 1A)
- Cep41 (centrosomal protein 41)
- Cnnm2 (cyclin M2)
- Commd2 (COMM domain containing 2)
- Commd9 (COMM domain containing 9)
- Coprs (coordinator of PRMT5, differentiation stimulator)
- Cpt1c (carnitine palmitoyltransferase 1c)
- Cptp (ceramide-1-phosphate transfer protein)
- D3Ertd751e (DNA segment, Chr 3, ERATO Doi 751, expressed)
- Ddias (DNA damage-induced apoptosis suppressor)
- Dglucy (D-glutamate cyclase)
- Dhcr24 (24-dehydrocholesterol reductase)
- Dohh (deoxyhypusine hydroxylase/monooxygenase)
- Eda2r (ectodysplasin A2 receptor)
- Ei24 (etoposide induced 2.4 mRNA)
- Eif5a2 (eukaryotic translation initiation factor 5A2)
- Ercc5 (excision repair cross-complementing rodent repair deficiency, complementation group 5)
- Exoc4 (exocyst complex component 4)
- Fabp3 (fatty acid binding protein 3, muscle and heart)
- Fbxo36 (F-box protein 36)
- Fv1 (Friend virus susceptibility 1)
- G730007D18Rik (RIKEN cDNA G730007D18 gene)
- Gcdh (glutaryl-Coenzyme A dehydrogenase)
- Gdf15 (growth differentiation factor 15)
- Gnb4 (guanine nucleotide binding protein (G protein), beta 4)
- Gnptg (N-acetylglucosamine-1-phosphotransferase, gamma subunit)
- Cpd (carboxypeptidase D)
- HPVC-PS
- Hspa1b (heat shock protein family A (Hsp70) member 1B)
- Hsph1 (heat shock 105kDa/110kDa protein 1)
- Ids (iduronate 2-sulfatase)
- Igkv1-117 (immunoglobulin kappa variable 1-117)
- Inka2 (inka box actin regulator 2)
- Jun (Jun proto-oncogene, AP-1 transcription factor subunit)
- Kcnk5 (potassium channel, subfamily K, member 5)
- Lin52 (lin-52 DREAM MuvB core complex component)
- Lmcd1 (LIM and cysteine-rich domains 1)
- Mettl27 (methyltransferase like 27)
- Mir107 (microRNA 107)
- Mir155 (microRNA 155)
- Mir680-3 (microRNA 680-3)
- Mmut (methylmalonyl-Coenzyme A mutase)
- Mthfsd (methenyltetrahydrofolate synthetase domain containing)
- Myl6b (myosin, light polypeptide 6B)
- Nubpl (nucleotide binding protein-like)
- Oas1e (2'-5' oligoadenylate synthetase 1E)
- Or10ak11 (olfactory receptor family 10 subfamily AK member 11)
- Or6c8 (olfactory receptor family 6 subfamily C member 8)
- P2ry10 (purinergic receptor P2Y, G-protein coupled 10)
- Pabir2 (PABIR family member 2)
- Pars2 (prolyl-tRNA synthetase (mitochondrial)(putative))
- Pex11b (peroxisomal biogenesis factor 11 beta)
- Phlda3 (pleckstrin homology like domain, family A, member 3)
- Plek2 (pleckstrin 2)
- Psrc1 (proline/serine-rich coiled-coil 1)
- Pvt1 (Pvt1 oncogene)
- Rab38 (RAB38, member RAS oncogene family)
- Rabl2 (RAB, member RAS oncogene family-like 2)
- Rbak (RB-associated KRAB zinc finger)
- Rnase2a (ribonuclease, RNase A family, 2A (liver, eosinophil-derived neurotoxin))
- Scamp3 (secretory carrier membrane protein 3)
- Sdf2l1 (stromal cell-derived factor 2-like 1)
- Sesn2 (sestrin 2)
- Setd7 (SET domain containing (lysine methyltransferase) 7)
- Shq1 (SHQ1 homolog (S. cerevisiae))
- Sirt4 (sirtuin 4)
- Slc10a3 (solute carrier family 10 (sodium/bile acid cotransporter family), member 3)
- Slc19a2 (solute carrier family 19 (thiamine transporter), member 2)
- Slc25a36 (solute carrier family 25, member 36)
- Slc35d1 (solute carrier family 35 (UDP-glucuronic acid/UDP-N-acetylgalactosamine dual transporter), member D1)
- Snora16a (small nucleolar RNA, H/ACA box 16A)
- Snora21 (small nucleolar RNA, H/ACA box 21)
- Snord16a (small nucleolar RNA, C/D box 16A)
- Snord33 (small nucleolar RNA, C/D box 33)
- Snord35a (small nucleolar RNA, C/D box 35A)
- Snord37 (small nucleolar RNA, C/D box 37)
- Snord3a (small nucleolar RNA, C/D box 3A)
- Snord82 (small nucleolar RNA, C/D box 82)
- Snrpa (small nuclear ribonucleoprotein polypeptide A)
- Sord (sorbitol dehydrogenase)
- Sprr1a (small proline-rich protein 1A)
- Stn1 (STN1, CST complex subunit)
- Syna (syncytin a)
- Tbcel (tubulin folding cofactor E-like)
- Polk (polymerase (DNA directed), kappa)
- Timcc (TIM double twin CX3C motif chaperone)
- Tmem107 (transmembrane protein 107)
- Tmem190 (transmembrane protein 190)
- Tmem218 (transmembrane protein 218)
- Trp53inp1 (transformation related protein 53 inducible nuclear protein 1)
- Tspan3 (tetraspanin 3)
- Uqcc6 (ubiquinol-cytochrome c reductase complex assembly factor 6)
- Vma12 (vacuolar ATPase assembly factor VMA12)
- Xpo7 (exportin 7)
- Ypel4 (yippee like 4)
- Zfp1006 (zinc finger protein 1006)
- Zfp420 (zinc finger protein 420)
- Zfp958 (zinc finger protein 958)

Down-regulated or lower (485):
Slc44a2, Arhgap15, Cd72, Dram2, Prtn3, Pfkp, Ear10, Mtcp1, Ms4a6c, Wipf2, Washc4, Gpr137b, Actr6, Cpne3, Cyba, Morc3, Ugp2, Treml6, Slc22a15, Cd3g, Elmo1, Mir92-1, Septin9, Klf6, Ccr3,
Mir451a, Rasgrp4, Med17, Sla, Stap1, Id3, Alox5, Gadd45b, Gm5431, 9930111J21Rik2, Ppp3r1, Atp8b4, Tnfaip8, Slamf6, Nabp1, Ypel1, Cd69, Gga2, Atxn10, Marcks, Rnf138, Prss34, Itgam, Tgfbi, Sptssa,
Bin2, EU599041, Snora34, Lynx1, Cmtm7, Cbfa2t2, Cyb5d1, Igfbp4, Dmxl2, Man2b1, Ly6c1, Mir19b-1, Aldh3b1, A530064D06RIK, Pstpip1, Cflar, Klhl28, Sirpd, Mcemp1, F13a1, Lsm5, Ppt2, Plp2, Cnpy3, Ap1s2,
Cybb, Slamf7, BC028528, Mpo, Spi1, Gpr171, Zc3hc1, Stfa2, Gm10551, Sell, Mmp8, Mir681, Dram1, Fam204a, Vamp7, Slc9a9, Fn1, Pirb, Mrgpra2a, Ifit3, Gm2a, Fundc1, Ndst1, Snora33, Ltf,
Klrb1f, Chml, Snord14e, A430107J10Rik, Mrps27, Mef2a, Map2k6, Snora23, Gvin-ps6, Mmp9, Igkv5-43, Atp2a3, Arhgef1, Dmac2, Treml4, Slfn1, Ift52, Rgs18, Naip2, Pex13, Lbp, Ifi209, Sema4a, Wfdc17, Pnet-ps,
Lpcat2, Plekha2, Rad1, Sh2d1b1, Rala, Mir223, Chst3, Mirt1, Mir680-1, Hddc2, Bst1, Rnd3, Mmp25, Mir301, Gca, Arhgef6, Fpr1, Scaper, Inpp5d, St7l, Igkc, Esco1, Rab27a, Traf3ip3, Itgb2,
Cmah, Blnk, Polr2g, Ift25, Lbh, Dpp4, Lst1, Rcn3, Tia1, Coro1a, Cgrrf1, Snord14d, Plek, Rab44, Taf1a, Milr1, C1galt1c1, Stambpl1, Vav1, Fcrla, Ifi211, AA987161, 6430548M08Rik, Surf4, Tcirg1,
Timp2, Ly86, Rdh12, Tbc1d7, Mctp2, Chil3, Mrm3, Mir130a, Ebf1, Agtrap, Snord73b, Themis2, Arl5b, H2ac6, Fnbp1, Cd27, Mss51, Cd9, Tlr4, Gnrh1, Numb, Pgam1, Eef1akmt2, Ifitm6, Trem3,
Lgmn, Igkj1, Cd53, Dok3, D16Ertd472e, Adgrl4, St8sia4, Rbm44, Mir687, Cd19, Kif1c, 5430411C19Rik, Vim, Rnf130, Tmem229b, Trim30d, Prg2, Armc10, Msrb1, 9030619P08Rik, Pla2g4a, Anxa2, Cldn34c1, Tmem50b, Rgs2,
Ms4a6b, Igll1, BC100530, Commd6, Itgal, Tmem161b, Ear1, Rhob, Id2, Mospd1, Lyn, Laptm5, Tmem71, Cirbp, Pygl, Vpreb3, Snord38a, Tyrobp, Cers6, Mir16-2, Gsr, Fcnb, Polr1b, Trim30a, Agpat2,
Clec5a, Kit, Pld4, Hsd11b1, Rad9b, Plac8, Alas1, S100a4, Nxt2, Zfp426, Sh3bgrl3, Spic, Tcn2, Rin2, Rassf4, Rbks, Cyb561a3, Vaultrc5, H2-Ob, Zeb2, Cstdc4, Ctsc, Hexb, Terf2ip, Cfp, Wfdc21,
C3, Igkv9-120, Wdr1, Gm5150, Abhd18, Ctso, Ccl3, Unc93b1, Tgfbr1, Myo1f, Lgals1, Ppa2, Tmem185b, Mgst1, Pira11, Atp1a3, Map3k3, Padi4, H2-Oa, Angel2, Tuba1a, Dtwd1, Snora20, Smim14, Vpreb1a,
Il18, Snord49a, Pik3ap1, Prxl2b, Pgd, Igkv4-59, Tmsb4x, Dhrs1, Eml4, C1qa, Zfp382, Cst3, Elovl5, Slfn4, Fbxl9, Cap1, Ten1, Zfp825, Idh1, Tmem243, Cd177, Tasl, Kcnab2, Ms4a3, Marchf1,
Lypla2, Snord42b, Xdh, Rgs19, Trim30b, C5ar1, Gpi1, Slc9a6, 5830454E08Rik, Map3k5, Tbc1d14, Cd99l2, Ffar2, Rab32, Jkamp, Slc31a2, Nfam1, Tbck, Cdk6, Msantd3, Abr, Lclat1, Fkbp7, Tifab, Zup1,
Anxa1, Vsig4, Mzb1, Pnp2, AW112010, Scrg1, Ddhd1, Snora30, Faim, Ptpre, Mir186, Fxyd5, Il1r2, Lcp1, Mcpt8, Fmnl1, Oser1, Lipo1, Syk, Snora5c, Clec2d, Cd63, Nkg7, Fyb1, Inpp5k,
Stk10, Satb1, Zfp950, Tfec, Dpagt1, Snord87, Arl5c, Stfa3, Gsap, Tmem254, Mien1, Anxa5, H60b, D130062J21Rik, Mgst2, Cst7, Kctd3, Dock10, Adgre5, Sptbn1, Coxfa4l3, Clec4a1, Nfkb1, Appl1, Igkv6-15,
Prkd2, Or11h6, Mtmr1, Zfp467, Pram1, Siglece, Lrrc61, Zfp949, Cxcr2, Snora31, Far2, IL1F9, Clec12a, Evi2a, Zfp931, Cd84, Med30, Ebi3, Igsf6, Klhl6, Igkv10-96, Snord68, Abca13, Ltb4r1, Mir653,
Arsb, Clec4a3, Fcgr3, Anxa3, Adgre1, Chi3l1, Mir20a, Tbc1d13, Dhrs7, Cd79b, Ceacam10, Ctsg, STRA13, Senp8, Pbx2, B330016D10Rik, Zbtb25, Vat1, Ms4a1, 9830107B12RIK, Gstcd, Cytip, Snora75, Hcst, Bet1,
Snord116, Cd52, AW554918, Parp8, Med21, Niban3, Ccl9, Vegfd, Hp, Vti1a, Atg3, Or10x4, Gstm1, Trappc2, Arhgdib, Stk38, Pnp, Elane, Zfp36, Ldlrad3, Ptafr, Itgb2l, Gimap3, Snord53, Gmfb,
Plbd1, Tnfrsf1a, S100a10, Casp1, Mir128-1, Dock2, Ppt1, Irak4, Pira2

Study: GSE54864
